# nordihydroguaiaretic acid-1648

Organism: Homo sapiens
Source: Harmonizome dataset CMAP Signatures of Differentially Expressed Genes for Small Molecules
Set type: small molecule perturbation
Association: gene-small molecule associations by differential expression of gene following small molecule perturbation
Measurement: gene expression by microarray

Increased expression (99):
- PIP4K2B (phosphatidylinositol-5-phosphate 4-kinase type 2 beta)
- MED14 (mediator complex subunit 14)
- ZNF574 (zinc finger protein 574)
- MOCS1 (molybdenum cofactor synthesis 1)
- HOMER3 (homer scaffold protein 3)
- DOC2A (double C2 domain alpha)
- PLA2G3 (phospholipase A2 group III)
- FGF2 (fibroblast growth factor 2)
- SLC4A4 (solute carrier family 4 member 4)
- UNC5B (unc-5 netrin receptor B)
- STRA6 (signaling receptor and transporter of retinol STRA6)
- PIM2 (Pim-2 proto-oncogene, serine/threonine kinase)
- ZFP36L2 (ZFP36 like 2 zinc finger CCCH-type)
- ARHGAP35 (Rho GTPase activating protein 35)
- TRPV6 (transient receptor potential cation channel subfamily V member 6)
- ROCK2 (Rho associated coiled-coil containing protein kinase 2)
- PRKAR2A (protein kinase cAMP-dependent type II regulatory subunit alpha)
- BAZ1B (bromodomain adjacent to zinc finger domain 1B)
- TCF3 (transcription factor 3)
- IPO8 (importin 8)
- TNFAIP2 (TNF alpha induced protein 2)
- SLC25A21 (solute carrier family 25 member 21)
- TCP11L1 (t-complex 11 like 1)
- SMAD4 (SMAD family member 4)
- TAF4B (TATA-box binding protein associated factor 4b)
- SLC1A4 (solute carrier family 1 member 4)
- NF2 (NF2, moesin-ezrin-radixin like (MERLIN) tumor suppressor)
- VWA5A (von Willebrand factor A domain containing 5A)
- PTK6 (protein tyrosine kinase 6)
- GUCY1B2 (guanylate cyclase 1 soluble subunit beta 2 (pseudogene))
- TTC9 (tetratricopeptide repeat domain 9)
- HBEGF (heparin binding EGF like growth factor)
- CLIP2 (CAP-Gly domain containing linker protein 2)
- CXCR4 (C-X-C motif chemokine receptor 4)
- PRLR (prolactin receptor)
- RECQL5 (RecQ like helicase 5)
- PITPNM1 (phosphatidylinositol transfer protein membrane associated 1)
- RASA3 (RAS p21 protein activator 3)
- CA12 (carbonic anhydrase 12)
- MAP4K5 (mitogen-activated protein kinase kinase kinase kinase 5)
- DHRS12 (dehydrogenase/reductase 12)
- HMOX1 (heme oxygenase 1)
- RASA2 (RAS p21 protein activator 2)
- PTCH1 (patched 1)
- STAG3L4 (STAG3 cohesin complex component like 4 (pseudogene))
- HSD17B11 (hydroxysteroid 17-beta dehydrogenase 11)
- SLCO1C1 (solute carrier organic anion transporter family member 1C1)
- MOBP (myelin associated oligodendrocyte basic protein)
- LRRFIP1 (LRR binding FLII interacting protein 1)
- PITX1 (paired like homeodomain 1)
- PLAC1 (placenta associated 1)
- RAB35 (RAB35, member RAS oncogene family)
- CYP17A1 (cytochrome P450 family 17 subfamily A member 1)
- LIN7A (lin-7 cell polarity scaffold A)
- TSPAN9 (tetraspanin 9)
- GNA11 (G protein subunit alpha 11)
- SLC5A2 (solute carrier family 5 member 2)
- REPS1 (RALBP1 associated Eps domain containing 1)
- AR (androgen receptor)
- OLFML2A (olfactomedin like 2A)
- PTPN11 (protein tyrosine phosphatase non-receptor type 11)
- TUBA3C (tubulin alpha 3c)
- SNCG (synuclein gamma)
- CCPG1 (cell cycle progression 1)
- PPP2R5B (protein phosphatase 2 regulatory subunit B'beta)
- NAB2 (NGFI-A binding protein 2)
- SLC25A16 (solute carrier family 25 member 16)
- ABCB9 (ATP binding cassette subfamily B member 9)
- FARP2 (FERM, ARH/RhoGEF and pleckstrin domain protein 2)
- SNX11 (sorting nexin 11)
- IL1RAPL2 (interleukin 1 receptor accessory protein like 2)
- PYHIN1 (pyrin and HIN domain family member 1)
- AP3B1 (adaptor related protein complex 3 subunit beta 1)
- ZNF589 (zinc finger protein 589)
- IDS (iduronate 2-sulfatase)
- SCN1B (sodium voltage-gated channel beta subunit 1)
- KLF3 (KLF transcription factor 3)
- TGFB1I1 (transforming growth factor beta 1 induced transcript 1)
- PPP2R3A (protein phosphatase 2 regulatory subunit B''alpha)
- MTHFR (methylenetetrahydrofolate reductase)
- AAGAB (alpha and gamma adaptin binding protein)
- MBNL2 (muscleblind like splicing regulator 2)
- PTPRA (protein tyrosine phosphatase receptor type A)
- MMP25 (matrix metallopeptidase 25)
- AHNAK2 (AHNAK nucleoprotein 2)
- STAG3 (STAG3 cohesin complex component)
- MARK4 (microtubule affinity regulating kinase 4)
- C14orf93 (chromosome 14 open reading frame 93)
- STMN1 (stathmin 1)
- MAP4K2 (mitogen-activated protein kinase kinase kinase kinase 2)
- CFLAR (CASP8 and FADD like apoptosis regulator)
- ARTN (artemin)
- DNAJC28 (DnaJ heat shock protein family (Hsp40) member C28)
- IQCK (IQ motif containing K)
- H2BC4 (H2B clustered histone 4)
- SIX1 (SIX homeobox 1)
- OLFML3 (olfactomedin like 3)
- TLN2 (talin 2)
- HP1BP3 (heterochromatin protein 1 binding protein 3)

Decreased expression (99):
- CCDC186 (coiled-coil domain containing 186)
- NUP42 (nucleoporin 42)
- CEP170B (centrosomal protein 170B)
- PIGH (phosphatidylinositol glycan anchor biosynthesis class H)
- ARRB2 (arrestin beta 2)
- EFNA3 (ephrin A3)
- KAT2A (lysine acetyltransferase 2A)
- CTSK (cathepsin K)
- PEX26 (peroxisomal biogenesis factor 26)
- CGA (glycoprotein hormones, alpha polypeptide)
- CRY2 (cryptochrome circadian regulator 2)
- ALG12 (ALG12 alpha-1,6-mannosyltransferase)
- THRAP3 (thyroid hormone receptor associated protein 3)
- PCOLCE2 (procollagen C-endopeptidase enhancer 2)
- ELOVL4 (ELOVL fatty acid elongase 4)
- TNFSF13 (TNF superfamily member 13)
- C1orf56 (chromosome 1 open reading frame 56)
- VPS33A (VPS33A core subunit of CORVET and HOPS complexes)
- ZNF768 (zinc finger protein 768)
- RPS6KA4 (ribosomal protein S6 kinase A4)
- IRF2 (interferon regulatory factor 2)
- PILRB (paired immunoglobin like type 2 receptor beta)
- ABCA11P (ATP binding cassette subfamily A member 11, pseudogene)
- PTPN9 (protein tyrosine phosphatase non-receptor type 9)
- NUP62CL (nucleoporin 62 C-terminal like)
- PARP16 (poly(ADP-ribose) polymerase family member 16)
- BATF (basic leucine zipper ATF-like transcription factor)
- ITPKB (inositol-trisphosphate 3-kinase B)
- CTC1 (CST telomere replication complex component 1)
- ZDHHC18 (zDHHC palmitoyltransferase 18)
- JADE3 (jade family PHD finger 3)
- DDX54 (DEAD-box helicase 54)
- KYAT1 (kynurenine aminotransferase 1)
- PIN1 (peptidylprolyl cis/trans isomerase, NIMA-interacting 1)
- ABHD18 (abhydrolase domain containing 18)
- DZANK1 (double zinc ribbon and ankyrin repeat domains 1)
- SLC26A6 (solute carrier family 26 member 6)
- FBRS (fibrosin)
- ERN2 (endoplasmic reticulum to nucleus signaling 2)
- TSPYL2 (TSPY like 2)
- ZNF573 (zinc finger protein 573)
- RASSF1 (Ras association domain family member 1)
- RPH3AL (rabphilin 3A like (without C2 domains))
- PIP5K1C (phosphatidylinositol-4-phosphate 5-kinase type 1 gamma)
- ZNF280D (zinc finger protein 280D)
- SPIN1 (spindlin 1)
- HSD17B1 (hydroxysteroid 17-beta dehydrogenase 1)
- RPGR (retinitis pigmentosa GTPase regulator)
- SLC9A2 (solute carrier family 9 member A2)
- LINC00339 (long independently transcribed non-coding RNA 339)
- GNB1L (G protein subunit beta 1 like)
- RNF121 (ring finger protein 121)
- MAP3K20 (mitogen-activated protein kinase kinase kinase 20)
- NDE1 (nudE neurodevelopment protein 1)
- NUDT2 (nudix hydrolase 2)
- EPPK1 (epiplakin 1)
- PLEKHG6 (pleckstrin homology and RhoGEF domain containing G6)
- DSCAM (DS cell adhesion molecule)
- IL15RA (interleukin 15 receptor subunit alpha)
- CLN6 (CLN6 transmembrane ER protein)
- VPS11 (VPS11 core subunit of CORVET and HOPS complexes)
- H2AC14 (H2A clustered histone 14)
- RWDD3 (RWD domain containing 3)
- FAAP24 (FA core complex associated protein 24)
- C9orf40 (chromosome 9 open reading frame 40)
- PPP1R13L (protein phosphatase 1 regulatory subunit 13 like)
- KMT5A (lysine methyltransferase 5A)
- SH3BGR (SH3 domain binding glutamate rich protein)
- ZNF813 (zinc finger protein 813)
- SMARCD3 (SWI/SNF related BAF chromatin remodeling complex subunit D3)
- VEGFC (vascular endothelial growth factor C)
- BEX4 (brain expressed X-linked 4)
- GLS2 (glutaminase 2)
- THNSL1 (threonine synthase like 1)
- RNPEPL1 (arginyl aminopeptidase like 1)
- USP5 (ubiquitin specific peptidase 5)
- SKA1 (spindle and kinetochore associated complex subunit 1)
- MYL5 (myosin light chain 5)
- MAGOHB (mago homolog B, exon junction complex subunit)
- FBXO22 (F-box protein 22)
- ZW10 (zw10 kinetochore protein)
- AXIN1 (axin 1)
- XRCC3 (X-ray repair cross complementing 3)
- TEAD3 (TEA domain transcription factor 3)
- ARHGAP10 (Rho GTPase activating protein 10)
- MAP7D1 (MAP7 domain containing 1)
- TUT1 (terminal uridylyl transferase 1, U6 snRNA-specific)
- MID1IP1 (MID1 interacting protein 1)
- FAAH (fatty acid amide hydrolase)
- WDR91 (WD repeat domain 91)
- CEBPA (CCAAT enhancer binding protein alpha)
- SMPD2 (sphingomyelin phosphodiesterase 2)
- SH2D4A (SH2 domain containing 4A)
- GUSBP3 (GUSB pseudogene 3)
- UBXN6 (UBX domain protein 6)
- KCNMB3 (potassium calcium-activated channel subfamily M regulatory beta subunit 3)
- IGFBP6 (insulin like growth factor binding protein 6)
- ITGA5 (integrin subunit alpha 5)
- ATP7B (ATPase copper transporting beta)
